# MGS597 Human old skel muscle myotonic dystrophy type 1 v healthy GSE7014

Organism: Homo sapiens
Source: Enrichr library SysMyo Muscle Gene Sets
Set type: genes differentially expressed in disease samples or models against controls
Resource: http://sys-myo.rhcloud.com/

Up-regulated or higher (119):
- TCF4 (transcription factor 4)
- AHSA2P (activator of HSP90 ATPase homolog 2, pseudogene)
- ANK3 (ankyrin 3)
- ZBTB20 (zinc finger and BTB domain containing 20)
- NEB (nebulin)
- GPATCH2L (G-patch domain containing 2 like)
- VRK1 (VRK serine/threonine kinase 1)
- SBF2 (SET binding factor 2)
- VPS13A (vacuolar protein sorting 13 homolog A)
- VPS13B (vacuolar protein sorting 13 homolog B)
- SF3B1 (splicing factor 3b subunit 1)
- AMPD1 (adenosine monophosphate deaminase 1)
- MT-ND6 (mitochondrially encoded NADH dehydrogenase 6)
- RP11-553L6.5
- A2M-AS1 (A2M antisense RNA 1)
- RBMS3 (RNA binding motif single stranded interacting protein 3)
- SMC6 (structural maintenance of chromosomes 6)
- LUC7L3 (LUC7 like 3 pre-mRNA splicing factor)
- ERBIN (erbb2 interacting protein)
- MAP1B (microtubule associated protein 1B)
- MIR133A1HG (MIR133A1 host gene)
- RFC1 (replication factor C subunit 1)
- YTHDC2 (YTH N6-methyladenosine RNA binding protein C2)
- CTNNA3 (catenin alpha 3)
- CDH13 (cadherin 13)
- RP11-394O4.5
- PLCB4 (phospholipase C beta 4)
- HNRNPU (heterogeneous nuclear ribonucleoprotein U)
- NCALD (neurocalcin delta)
- RNPC3 (RNA binding region (RNP1, RRM) containing 3)
- SH3YL1 (SH3 and SYLF domain containing 1)
- TERF1 (telomeric repeat binding factor 1)
- ANKRD26 (ankyrin repeat domain 26)
- ZSCAN30 (zinc finger and SCAN domain containing 30)
- PNISR (PNN interacting serine and arginine rich protein)
- LMO7 (LIM domain 7)
- GOLGA8A (golgin A8 family member A)
- TTC14 (tetratricopeptide repeat domain 14)
- ZFYVE16 (zinc finger FYVE-type containing 16)
- DYRK2 (dual specificity tyrosine phosphorylation regulated kinase 2)
- LRBA (LPS responsive beige-like anchor protein)
- PRRC2C (proline rich coiled-coil 2C)
- PLRG1 (pleiotropic regulator 1)
- CTD-3051D23.4
- N4BP2L2 (NEDD4 binding protein 2 like 2)
- DUSP10 (dual specificity phosphatase 10)
- OGA (O-GlcNAcase)
- WSB1 (WD repeat and SOCS box containing 1)
- CCDC18-AS1 (CCDC18 antisense RNA 1)
- MACF1 (microtubule actin crosslinking factor 1)
- BAZ2B (bromodomain adjacent to zinc finger domain 2B)
- TOGARAM1 (TOG array regulator of axonemal microtubules 1)
- DST (dystonin)
- ORC3 (origin recognition complex subunit 3)
- VPS13C (vacuolar protein sorting 13 homolog C)
- COL4A3 (collagen type IV alpha 3 chain)
- TOP2B (DNA topoisomerase II beta)
- SYNC (syncoilin, intermediate filament protein)
- UACA (uveal autoantigen with coiled-coil domains and ankyrin repeats)
- AKAP9 (A-kinase anchoring protein 9)
- ADPRHL1 (ADP-ribosylhydrolase like 1)
- RP11-288C18.1
- ANK2 (ankyrin 2)
- ZNF207 (zinc finger protein 207)
- ZNF514 (zinc finger protein 514)
- COL21A1 (collagen type XXI alpha 1 chain)
- RP11-258C19.7
- WDR11 (WD repeat domain 11)
- RBFOX2 (RNA binding fox-1 homolog 2)
- HLTF (helicase like transcription factor)
- NEAT1 (nuclear paraspeckle assembly transcript 1)
- ETAA1 (ETAA1 activator of ATR kinase)
- MYH4 (myosin heavy chain 4)
- HBB (hemoglobin subunit beta)
- MOB1B (MOB kinase activator 1B)
- PPP1R9A (protein phosphatase 1 regulatory subunit 9A)
- HMGN3 (high mobility group nucleosomal binding domain 3)
- MYH13 (myosin heavy chain 13)
- SYNM (synemin)
- MIR137HG (MIR137 host gene)
- CCDC112 (coiled-coil domain containing 112)
- TENT2 (terminal nucleotidyltransferase 2)
- MYO5C (myosin VC)
- HNRNPA2B1 (heterogeneous nuclear ribonucleoprotein A2/B1)
- BTNL9 (butyrophilin like 9)
- MYCBP2 (MYC binding protein 2)
- LARP7 (La ribonucleoprotein 7, transcriptional regulator)
- TTC3P1 (tetratricopeptide repeat domain 3 pseudogene 1)
- RASSF2 (Ras association domain family member 2)
- KCNJ2 (potassium inwardly rectifying channel subfamily J member 2)
- GOLGB1 (golgin B1)
- PAN3 (poly(A) specific ribonuclease subunit PAN3)
- TTC3 (tetratricopeptide repeat domain 3)
- TTN (titin)
- BIRC6 (baculoviral IAP repeat containing 6)
- CEP192 (centrosomal protein 192)
- IFIT1 (interferon induced protein with tetratricopeptide repeats 1)
- SESTD1 (SEC14 and spectrin domain containing 1)
- ZKSCAN1 (zinc finger with KRAB and SCAN domains 1)
- MALAT1 (metastasis associated lung adenocarcinoma transcript 1)
- APOC1P1 (apolipoprotein C1 pseudogene 1)
- KMT2E (lysine methyltransferase 2E (inactive))
- CREB3L2 (cAMP responsive element binding protein 3 like 2)
- COL15A1 (collagen type XV alpha 1 chain)
- DDX60 (DExD/H-box helicase 60)
- ZNF33A (zinc finger protein 33A)
- TPR (translocated promoter region, nuclear basket protein)
- HELZ (helicase with zinc finger)
- C2CD5 (C2 calcium dependent domain containing 5)
- GATAD1 (GATA zinc finger domain containing 1)
- ZNF493 (zinc finger protein 493)
- DMXL1 (Dmx like 1)
- ATP1B4 (ATPase Na+/K+ transporting family member beta 4)
- MIR29B2CHG (MIR29B2 and MIR29C host gene)
- FILIP1L (filamin A interacting protein 1 like)
- C2orf68 (chromosome 2 open reading frame 68)
- NEMF (nuclear export mediator factor)
- ADAMTS9-AS2 (ADAMTS9 antisense RNA 2)
- POGZ (pogo transposable element derived with ZNF domain)

Study: GSE7014
